MGS178 Murine soleus age8wk mdx v ctl PMID 16261416
Mus musculus, Enrichr library SysMyo Muscle Gene Sets

Study: PMID:16261416
Set type: genes differentially expressed in disease samples or models against controls
Resource: http://sys-myo.rhcloud.com/

Down-regulated or lower (8):
- Tfdp1 (transcription factor Dp 1)
- Mef2a (myocyte enhancer factor 2A)
- Lss (lanosterol synthase)
- Cyp2a4 (cytochrome P450, family 2, subfamily a, polypeptide 4)
- Rasd1 (RAS, dexamethasone-induced 1)
- Mapk1 (mitogen-activated protein kinase 1)
- Gstt2 (glutathione S-transferase, theta 2)
- Gcnt2 (glucosaminyl (N-acetyl) transferase 2)
